CPC003 HA1E 24H-flumethasone-10.0
Homo sapiens, Enrichr library LINCS L1000 Chem Pert

Set type: genes differentially expressed after treatment with a drug or compound
Resource: https://clue.io/

Up-regulated or higher (39):
ABCB9 ADH5 AMDHD2 AR ARAP2 ARSD ATP2B1 BID BTF3P11 CHD3 CLOCK DDX31 DSP ELK4 EPS15 GPATCH1 GTF2H2B IDS IGHMBP2 IL16 INVS KDM4C LMF1 MARS1 NEMP1
NR0B1 NR0B2 PRAMEF11 RNF34 RPIA RRS1 SLC5A6 ST8SIA3 TBC1D1 TRIM13 UBR7 UGDH WASHC3 ZXDB

Down-regulated or lower (79):
ABCA5 ABHD6 ACSBG1 ADAMTS7 ADCY2 AKT1 API5 ATG12 ATP4B ATRAID BBS4 BNC2 CACNB2 CALU CAPNS1 CAPRIN1 CCDC33 CCHCR1 CDK6 CDKN2D CEP170 CEP85 CMAS COCH COQ8A
CPNE6 CYP17A1 DHRS2 EML3 EPB41L1 ERVMER34-1 ESRP2 FTSJ1 GCAT H3C11 ITIH4 KNG1 NOSIP NR3C1 PKLR PLP1 PLSCR2 PLXNB1 PODXL POP5 POU5F1P4 PPID PPP1R14B PRKAR1A PRKAR1B
PRKCI PTPN1 PVRIG REEP4 RFPL2 RIMS2 RNASEH2A RPL18 RREB1 SERPINB3 SIKE1 SLC29A1 SLC30A10 SLC35E2A SLC38A6 SLC3A2 SOX11 SPINK2 SQLE SRC SRPK3 SSTR3 TEX41 ULK2 WNT7A
WSB2 ZNF821 ZNF83 ZNF862
